# PTPRC

Organism: Homo sapiens
Source: Enrichr library LINCS L1000 CRISPR KO Consensus Sigs
Set type: genes differentially expressed after knockdown, knockout, mutation or overexpression of the named gene
Resource: https://maayanlab.cloud/sigcom-lincs/#/Download

Up-regulated or higher (245):
NIPSNAP2, THBS1, SDC1, ZWINT, HADH, EIF1AY, MFAP3L, GNG10, LRRC40, PCNA, DDAH1, PSMD10, LEFTY1, SLC6A1, CCNA1, SELENOW, CDK1, SPINK1, TSPAN7, SUMO3, CDCA4, HTRA1, CCDC85B, IDH2, PENK,
SLC3A1, KCNJ15, SLC14A1, ZNF395, NINJ2, SPOCK1, GPX1, RAB40B, PTK2B, SYNDIG1, F2RL1, SMYD3, ALDH4A1, MGAT2, MCUB, DCK, TPSAB1, DHFR, DEPTOR, CYBA, MCM4, ACSM3, RBBP8, IL17RB, JCHAIN,
TSPAN8, POLE2, THAP12, PNMA2, AHR, FST, GPR88, SKP2, CRYL1, TMEM158, AOC1, VDAC3, MYBL1, FOXM1, ASRGL1, CTSH, LTF, MAMLD1, DEFA5, SORL1, TMEM106C, MUC2, APOC2, GALNT1, GALNT10,
ZBTB18, IPO13, TEX30, UGT8, MAD2L1, AHSG, PBLD, NPRL2, SLC26A3, PMP2, SELENOF, LBR, TMEM123, CLCA1, PAK1IP1, AGPAT5, MDFIC, ARG1, FAM149A, ECI2, TYMS, CHN2, S100A6, EVI5, ZG16,
FABP1, PCK1, SLC30A1, PCYT2, PSRC1, LGALS3, SCRG1, DOCK4, TMT1A, HSPA13, RPS5, SLC15A2, NUSAP1, PADI2, UGT2B17, ARHGAP22, FCGR2C, SDHAF3, RAB33A, HS2ST1, HOXD1, ITM2C, CX3CR1, UGT2A3, SPA17,
NXT2, FASN, IL7, LGR5, CBX3, TMX1, HSD17B2, EREG, LPAR1, GRB7, LSM2, LTBP1, CDC20, SAC3D1, ABCC4, HMGB2, LYPLA1, ZNF124, RNF128, TXNIP, PSPH, COPS7A, TMEM38B, KRT19, SPINK4,
SLC37A4, DOK5, SSX2IP, LY86, SERPIND1, DPYSL2, SLCO4C1, BGN, PPP1R3C, LEPR, ZNF329, ACAT1, PFN2, OLFM4, MCM2, NT5E, PPA2, EPS8, CPA3, SAMSN1, INSIG1, RAMP1, CD9, TCEA1, VCAM1,
ADIRF, PTK2, HSD17B8, RPS4Y1, NCAN, ICAM2, GCAT, ENPP4, TIPRL, EVI2A, COMMD8, ANPEP, CDC45, FGFR3, PID1, GFAP, PUF60, CDT1, IPO5, AMBP, CDKN3, DIRAS3, FADS2, DCXR, VRK1,
SATB2, ITIH2, CHD1L, TPSB2, EAF2, KRT20, BMI1, SNX7, AP3S1, ACSL4, DPM3, NRGN, RNASE1, PRDX4, BAD, APOBEC3G, THY1, PLPPR1, HMGB3, MPC2, FAR2, FRZB, ZNF226, TSPAN4, BOP1,
RPA3, FCGBP, SLC39A4, IGFBP1, TARDBP, FERMT1, CPOX, MCM6, ANXA4, PLK1, TIMM22, UBE2C, TFF3, SH3BGRL, NECTIN3, GAS6, MCM5, AKR1C3, PLAAT4, CIT

Down-regulated or lower (244):
KRT17, LPP, SERINC1, CORO1C, KLK13, HOXC6, SLC39A6, CRABP2, SPRR1A, RET, EEF1A2, CLIP1, BAG1, FHL2, GAL, HSPA1A, MAPKAPK2, CXCL13, ATP6V0C, SPRR3, CTSC, ECM1, ELL2, CRISP3, CD36,
TFF1, SETD5, TNFSF10, MCL1, SERPINB4, VCL, CEACAM5, MVP, DUSP4, ATP6V1D, COL1A1, SLPI, RRAGD, IFI44L, DNAJC12, SASH1, SERPING1, TNIP1, GOLGB1, CD40, TSC22D1, MREG, PSCA, BSPRY, DEFB4A,
GNAS, IFIH1, PXDN, SERPINB5, ANXA3, PRSS8, GPR87, SVEP1, TAP1, COG7, ZDHHC11, SMARCC2, DNAJC7, FILIP1L, SFRP1, DNAJA1, RABEP2, ATF3, ADGRE5, LRRFIP1, NELL2, CARHSP1, COG5, ZKSCAN1, GALNT7,
LY6D, ATP6AP1, CSAD, TRIM16, GULP1, FMO2, SLC12A2, HMOX1, LAMA2, CXCL8, ZMAT3, KLF4, ZMYND8, PPL, CCNL1, TMEM45A, TSC22D2, TGM2, PRSS23, PAN2, ROBO1, MAGEA4, AQP3, MGLL, ZNF185,
RAB11FIP1, IFIT3, AUTS2, HOMER1, IFI27, EMC3, PPP1R15A, CD55, ALDH3A1, RHCG, ISG20, TENT5A, FZD2, DOCK9, GCH1, RAB25, RASA4, EHD3, MAGEA6, TCIM, FLRT3, UBXN7, CDKN1A, RAD23B, TMPRSS11E,
MX1, KRT6A, FBP1, HECA, PEG10, CES1, FBLN5, FABP4, DNAJB2, KYNU, NUDT9, CITED2, ALDH1A1, IKBKE, DSG3, PDHX, HSPB8, EPHA2, UPF3B, DNAJA3, TRIP10, NR2F2, ADM, COL15A1, CHGB,
PGD, SSBP2, SLC2A3, JMJD6, CRCT1, POLD4, RBM34, CYP4B1, RRAGA, LYPD3, SCEL, FIS1, VLDLR, PLPP2, BEX4, PMAIP1, TNFAIP3, CUX1, OXTR, CIDEC, ACTC1, S100A7, MCOLN1, RNF10, AZGP1,
KRT16, IVL, AKR1B10, DUSP5, PI3, NFKBIA, FOSL1, HSPH1, OAS1, SLC7A7, SFRP4, NCOA3, CA11, KRT18, HSPA5, IRS2, ABLIM1, ABHD4, HIRA, CEACAM6, IL32, SERPINB3, BAZ2B, KLF6, RHOBTB3,
HSP90AB1, NEU1, CLIC3, MARCO, PALLD, UBE2H, ZBTB35, AKAP12, GBP2, TIMP1, QPCT, ZYX, PDZK1IP1, BAG3, LRP10, SOX11, BEX3, TM4SF1, NT5C2, MAP7, DLST, S100A9, CRK, CFDP1, LGALS3BP,
S100A8, SLC6A14, SPRR1B, SPRR2B, P4HA2, CTSA, NAGK, GAPDH, RBMS1, FGFR1, ZFAND5, FOSB, GPRC5A, NFATC3, ATP6V1G1, CDIPT, OAS3, PBX3, BST2
